thiocolchicoside-5520
Homo sapiens, Harmonizome dataset CMAP Signatures of Differentially Expressed Genes for Small Molecules

Set type: small molecule perturbation
Association: gene-small molecule associations by differential expression of gene following small molecule perturbation
Measurement: gene expression by microarray

Increased expression (100):
- KIAA0930 (KIAA0930)
- XPNPEP1 (X-prolyl aminopeptidase 1)
- PMS2P3 (PMS1 homolog 2, mismatch repair system component pseudogene 3)
- ADD2 (adducin 2)
- TOP3A (DNA topoisomerase III alpha)
- NBEAL2 (neurobeachin like 2)
- SLAMF8 (SLAM family member 8)
- ZFPL1 (zinc finger protein like 1)
- QTRT1 (queuine tRNA-ribosyltransferase catalytic subunit 1)
- TUBBP5 (tubulin beta pseudogene 5)
- WNK1 (WNK lysine deficient protein kinase 1)
- A4GNT (alpha-1,4-N-acetylglucosaminyltransferase)
- ITIH2 (inter-alpha-trypsin inhibitor heavy chain 2)
- CPLANE2 (ciliogenesis and planar polarity effector complex subunit 2)
- HOXB5 (homeobox B5)
- AKT3 (AKT serine/threonine kinase 3)
- STX7 (syntaxin 7)
- AKAP8L (A-kinase anchoring protein 8 like)
- BAZ2A (bromodomain adjacent to zinc finger domain 2A)
- ITGB3 (integrin subunit beta 3)
- COL5A2 (collagen type V alpha 2 chain)
- OR2H2 (olfactory receptor family 2 subfamily H member 2)
- HLA-DOA (major histocompatibility complex, class II, DO alpha)
- CSF1 (colony stimulating factor 1)
- ESR1 (estrogen receptor 1)
- OAS1 (2'-5'-oligoadenylate synthetase 1)
- GGA1 (golgi associated, gamma adaptin ear containing, ARF binding protein 1)
- DRD1 (dopamine receptor D1)
- TBC1D17 (TBC1 domain family member 17)
- SP110 (SP110 nuclear body protein)
- PHEX (phosphate regulating endopeptidase X-linked)
- BST2 (bone marrow stromal cell antigen 2)
- STS (steroid sulfatase)
- MIER2 (MIER family member 2)
- IRF9 (interferon regulatory factor 9)
- SUN1 (Sad1 and UNC84 domain containing 1)
- PCDHB3 (protocadherin beta 3)
- CABIN1 (calcineurin binding protein 1)
- PCBP3 (poly(rC) binding protein 3)
- IRS2 (insulin receptor substrate 2)
- TAPBP (TAP binding protein)
- RIGI (RNA sensor RIG-I)
- APOM (apolipoprotein M)
- CFAP410 (cilia and flagella associated protein 410)
- POFUT1 (protein O-fucosyltransferase 1)
- PCDHB13 (protocadherin beta 13)
- PRPH2 (peripherin 2)
- CEP164 (centrosomal protein 164)
- LRRC61 (leucine rich repeat containing 61)
- IFI6 (interferon alpha inducible protein 6)
- IRF7 (interferon regulatory factor 7)
- SPHK2 (sphingosine kinase 2)
- DEFA5 (defensin alpha 5)
- CAPG (capping actin protein, gelsolin like)
- AK1 (adenylate kinase 1)
- ISG15 (ISG15 ubiquitin like modifier)
- RAB3D (RAB3D, member RAS oncogene family)
- CCL22 (C-C motif chemokine ligand 22)
- IFITM1 (interferon induced transmembrane protein 1)
- RYR3 (ryanodine receptor 3)
- ITPR3 (inositol 1,4,5-trisphosphate receptor type 3)
- ATP6V0A1 (ATPase H+ transporting V0 subunit a1)
- ST6GAL1 (ST6 beta-galactoside alpha-2,6-sialyltransferase 1)
- SFI1 (SFI1 centrin binding protein)
- FLJ22184
- HECW1 (HECT, C2 and WW domain containing E3 ubiquitin protein ligase 1)
- BRF2 (BRF2 general transcription factor IIIB subunit)
- SUGP1 (SURP and G-patch domain containing 1)
- GSK3A (glycogen synthase kinase 3 alpha)
- GMPR (guanosine monophosphate reductase)
- ACTL8 (actin like 8)
- SIRT3 (sirtuin 3)
- IL22 (interleukin 22)
- RPH3A (rabphilin 3A)
- SLC12A4 (solute carrier family 12 member 4)
- PAX2 (paired box 2)
- S100A4 (S100 calcium binding protein A4)
- PRKX (protein kinase cAMP-dependent X-linked catalytic subunit)
- BRF1 (BRF1 general transcription factor IIIB subunit)
- QPCTL (glutaminyl-peptide cyclotransferase like)
- CXCR3 (C-X-C motif chemokine receptor 3)
- LILRB2 (leukocyte immunoglobulin like receptor B2)
- TBC1D22A (TBC1 domain family member 22A)
- GGT1 (gamma-glutamyltransferase 1)
- CDK10 (cyclin dependent kinase 10)
- KCND3 (potassium voltage-gated channel subfamily D member 3)
- POLR1F (RNA polymerase I subunit F)
- OGFR (opioid growth factor receptor)
- PARP12 (poly(ADP-ribose) polymerase family member 12)
- IFIT1 (interferon induced protein with tetratricopeptide repeats 1)
- PATZ1 (POZ/BTB and AT hook containing zinc finger 1)
- CFAP45 (cilia and flagella associated protein 45)
- AKR1B1 (aldo-keto reductase family 1 member B)
- IQCC (IQ motif containing C)
- RIMS2 (regulating synaptic membrane exocytosis 2)
- TMEM63A (transmembrane protein 63A)
- PIK3IP1 (phosphoinositide-3-kinase interacting protein 1)
- PSMD5 (proteasome 26S subunit, non-ATPase 5)
- RAC2 (Rac family small GTPase 2)
- MXRA8 (matrix remodeling associated 8)

Decreased expression (98):
GNB1L, TMEM183A, CWC25, MAGEF1, TBP, VPS39, GUSBP3, GCNT1, ELP4, LIN7B, DGCR11, TMEM165, SRPX, CEBPA, ATG7, CALCOCO1, CCDC85C, MBTD1, CEMIP2, GTPBP2, SLC44A1, ALKBH4, VWA1, PTK6, STBD1,
TRAPPC14, GPX2, CCDC170, PLEKHO1, HYAL2, MICOS10P1, LRRC20, P3H1, CD83, IFT70A, STARD13, ZNF675, PPIP5K1, TRIB1, TNKS2, NUDT13, SIRAL2, PLA2G3, NEAT1, HS3ST3A1, POLE, FANCE, FANCC, FILIP1L, DNAJC28,
MAP9, KLHL2, PIK3C2B, PLCXD1, SGCG, WDR19, PPP2R5D, ZNF652, CBX4, DZANK1, SIRT6, MORC3, LCP1, DHRS3, POLR3D, EFNA3, ONECUT2, ARID3B, IFNAR1, LRP5, MRNIP, ACTR8, FKBPL, SMYD5, SEC22A,
CHPF, TNFSF9, PITX2, OR7E156P, KRT8P12, GPR19, PCBP4, LRP5L, H2AC14, NUP62CL, SCHIP1, SF3B3, CRELD1, IFT22, ZNF668, ELSPBP1, CLEC4E, DNA2, H2AC16, THBS3, ZBED1, SARS2, CNGB3
